Organism: Homo sapiens
Source: Harmonizome dataset LINCS L1000 CMAP Signatures of Differentially Expressed Genes for Small Molecules
Set type: small molecule perturbation
Association: gene-small molecule associations by differential expression of gene following small molecule perturbation
Measurement: gene expression by L1000 assay

Increased expression (78):
- 1060P11.3
- ADAMDEC1 (ADAM like decysin 1)
- ARMCX1 (armadillo repeat containing X-linked 1)
- ATF3 (activating transcription factor 3)
- BTG1 (BTG anti-proliferation factor 1)
- C6orf62 (chromosome 6 open reading frame 62)
- CA4 (carbonic anhydrase 4)
- CALD1 (caldesmon 1)
- CASP1 (caspase 1)
- CASP10 (caspase 10)
- CD14 (CD14 molecule)
- CD74 (CD74 molecule)
- CD9 (CD9 molecule)
- CD93 (CD93 molecule)
- CLC (Charcot-Leyden crystal galectin)
- CLEC5A (C-type lectin domain containing 5A)
- COL1A2 (collagen type I alpha 2 chain)
- COLEC12 (collectin subfamily member 12)
- CXCL14 (C-X-C motif chemokine ligand 14)
- CXCR4 (C-X-C motif chemokine receptor 4)
- CYBB (cytochrome b-245 beta chain)
- DCN (decorin)
- DSP (desmoplakin)
- FGL2 (fibrinogen like 2)
- FOS (Fos proto-oncogene, AP-1 transcription factor subunit)
- GADD45B (growth arrest and DNA damage inducible beta)
- GLUL (glutamate-ammonia ligase)
- GPM6B (glycoprotein M6B)
- GPNMB (glycoprotein nmb)
- GPR183 (G protein-coupled receptor 183)
- H1-2 (H1.2 linker histone, cluster member)
- H2AC8 (H2A clustered histone 8)
- H2BC21 (H2B clustered histone 21)
- H2BC8 (H2B clustered histone 8)
- HLA-C (major histocompatibility complex, class I, C)
- HLA-F (major histocompatibility complex, class I, F)
- HSPA1A (heat shock protein family A (Hsp70) member 1A)
- ID3 (inhibitor of DNA binding 3)
- ID4 (inhibitor of DNA binding 4)
- IFI6 (interferon alpha inducible protein 6)
- IGFBP5 (insulin like growth factor binding protein 5)
- IGFBP7 (insulin like growth factor binding protein 7)
- IGHM (immunoglobulin heavy constant mu)
- IGKV4-1 (immunoglobulin kappa variable 4-1)
- INSM1 (INSM transcriptional repressor 1)
- ISG15 (ISG15 ubiquitin like modifier)
- JUN (Jun proto-oncogene, AP-1 transcription factor subunit)
- KLF9 (KLF transcription factor 9)
- LAMP5 (lysosome associated membrane protein 5)
- LPAR6 (lysophosphatidic acid receptor 6)
- MAFB (MAF bZIP transcription factor B)
- MAGEA3 (MAGE family member A3)
- MED17 (mediator complex subunit 17)
- MMP12 (matrix metallopeptidase 12)
- MMP9 (matrix metallopeptidase 9)
- MS4A12 (membrane spanning 4-domains A12)
- MT1E (metallothionein 1E)
- MT1F (metallothionein 1F)
- MT1H (metallothionein 1H)
- NCAM1 (neural cell adhesion molecule 1)
- NTRK2 (neurotrophic receptor tyrosine kinase 2)
- PBX3 (PBX homeobox 3)
- PCK1 (phosphoenolpyruvate carboxykinase 1)
- PGK1 (phosphoglycerate kinase 1)
- PID1 (phosphotyrosine interaction domain containing 1)
- PMAIP1 (phorbol-12-myristate-13-acetate-induced protein 1)
- POSTN (periostin)
- PTPRD (protein tyrosine phosphatase receptor type D)
- RCBTB2 (RCC1 and BTB domain containing protein 2)
- RGS5 (regulator of G protein signaling 5)
- SERINC5 (serine incorporator 5)
- SGK1 (serum/glucocorticoid regulated kinase 1)
- SPARCL1 (SPARC like 1)
- TEK (TEK receptor tyrosine kinase)
- TF (transferrin)
- THBS1 (thrombospondin 1)
- TSPAN7 (tetraspanin 7)
- ZNF91 (zinc finger protein 91)

Decreased expression (117):
- ALCAM (activated leukocyte cell adhesion molecule)
- S100A11 (S100 calcium binding protein A11)
- GALNT14 (polypeptide N-acetylgalactosaminyltransferase 14)
- LDLR (low density lipoprotein receptor)
- UCHL1 (ubiquitin C-terminal hydrolase L1)
- TMEM135 (transmembrane protein 135)
- ALDH1A2 (aldehyde dehydrogenase 1 family member A2)
- MYH10 (myosin heavy chain 10)
- ASS1 (argininosuccinate synthase 1)
- ERBB2 (erb-b2 receptor tyrosine kinase 2)
- FHL2 (four and a half LIM domains 2)
- SLC7A1 (solute carrier family 7 member 1)
- RPL36AL (ribosomal protein L36a like)
- ARFIP2 (ARF interacting protein 2)
- GMDS (GDP-mannose 4,6-dehydratase)
- ODC1 (ornithine decarboxylase 1)
- RARRES1 (retinoic acid receptor responder 1)
- PLAAT3 (phospholipase A and acyltransferase 3)
- AK1 (adenylate kinase 1)
- MUC5B (mucin 5B, oligomeric mucus/gel-forming)
- SUV39H1 (SUV39H1 histone lysine methyltransferase)
- XPO1 (exportin 1)
- SLC25A46 (solute carrier family 25 member 46)
- LAMA3 (laminin subunit alpha 3)
- GCNT3 (glucosaminyl (N-acetyl) transferase 3, mucin type)
- TCIM (transcriptional and immune response regulator)
- BUB1 (BUB1 mitotic checkpoint serine/threonine kinase)
- SKIC8 (SKI8 subunit of superkiller complex)
- SLC16A3 (solute carrier family 16 member 3)
- TSPAN8 (tetraspanin 8)
- OAS1 (2'-5'-oligoadenylate synthetase 1)
- AKAP10 (A-kinase anchoring protein 10)
- TNFRSF10B (TNF receptor superfamily member 10b)
- KLK11 (kallikrein related peptidase 11)
- PCMT1 (protein-L-isoaspartate (D-aspartate) O-methyltransferase)
- NIPSNAP1 (nipsnap homolog 1)
- ZMYM2 (zinc finger MYM-type containing 2)
- RBMS1 (RNA binding motif single stranded interacting protein 1)
- MPRIP (myosin phosphatase Rho interacting protein)
- TESC (tescalcin)
- TLE1 (TLE family member 1, transcriptional corepressor)
- CDC25B (cell division cycle 25B)
- LSM6 (LSM6 homolog, U6 small nuclear RNA and mRNA degradation associated)
- AQP3 (aquaporin 3 (Gill blood group))
- BIK (BCL2 interacting killer)
- C1orf116 (chromosome 1 open reading frame 116)
- ABCC3 (ATP binding cassette subfamily C member 3)
- TCN1 (transcobalamin 1)
- BAZ1A (bromodomain adjacent to zinc finger domain 1A)
- MRPL12 (mitochondrial ribosomal protein L12)
- PARP4 (poly(ADP-ribose) polymerase family member 4)
- RHOF (ras homolog family member F, filopodia associated)
- MAPK13 (mitogen-activated protein kinase 13)
- SYNGR2 (synaptogyrin 2)
- ME1 (malic enzyme 1)
- PROM1 (prominin 1)
- UBAP2 (ubiquitin associated protein 2)
- TM4SF1 (transmembrane 4 L six family member 1)
- PLS1 (plastin 1)
- CDK4 (cyclin dependent kinase 4)
- SLC20A1 (solute carrier family 20 member 1)
- MGLL (monoglyceride lipase)
- ABLIM1 (actin binding LIM protein 1)
- NUP43 (nucleoporin 43)
- KDELR3 (KDEL endoplasmic reticulum protein retention receptor 3)
- CXCL1 (C-X-C motif chemokine ligand 1)
- ADGRE5 (adhesion G protein-coupled receptor E5)
- TNFAIP2 (TNF alpha induced protein 2)
- CP (ceruloplasmin)
- SERPINE2 (serpin family E member 2)
- LRBA (LPS responsive beige-like anchor protein)
- GAS1 (growth arrest specific 1)
- FAM30A (family with sequence similarity 30 member A)
- KCNN4 (potassium calcium-activated channel subfamily N member 4)
- CXCL6 (C-X-C motif chemokine ligand 6)
- HDDC2 (HD domain containing 2)
- TBL1X (transducin beta like 1 X-linked)
- RPS6KA1 (ribosomal protein S6 kinase A1)
- PRSS3 (serine protease 3)
- STEAP3 (STEAP3 metalloreductase)
- POLE2 (DNA polymerase epsilon 2, accessory subunit)
- LOXL1 (lysyl oxidase like 1)
- DIMT1 (DIM1 rRNA methyltransferase and ribosome maturation factor)
- ACTN1 (actinin alpha 1)
- CTSE (cathepsin E)
- CD151 (CD151 molecule (Raph blood group))
- TXNDC9 (thioredoxin domain containing 9)
- GSTP1 (glutathione S-transferase pi 1)
- NUP210 (nucleoporin 210)
- DLGAP5 (DLG associated protein 5)
- AKR1C3 (aldo-keto reductase family 1 member C3)
- PRKCD (protein kinase C delta)
- PSCA (prostate stem cell antigen)
- ITGA3 (integrin subunit alpha 3)
- EIF5 (eukaryotic translation initiation factor 5)
- TGM2 (transglutaminase 2)
- LAMB3 (laminin subunit beta 3)
- RBPMS (RNA binding protein, mRNA processing factor)
- KRT7 (keratin 7)
- TOP2A (DNA topoisomerase II alpha)
- TBC1D8 (TBC1 domain family member 8)
- INAVA (innate immunity activator)
- TFF2 (trefoil factor 2)
- TRIM16 (tripartite motif containing 16)
- TRIOBP (TRIO and F-actin binding protein)
- ARMCX6 (armadillo repeat containing X-linked 6)
- ERG28 (ergosterol biosynthesis 28 homolog)
- LRP10 (LDL receptor related protein 10)
- SEL1L3 (SEL1L family member 3)
- CEACAM6 (CEA cell adhesion molecule 6)
- CLDN10 (claudin 10)
- NUP62 (nucleoporin 62)
- SKIC2 (SKI2 subunit of superkiller complex)
- PRSS2 (serine protease 2)
- PTGES (prostaglandin E synthase)
- VCL (vinculin)
- SREBF1 (sterol regulatory element binding transcription factor 1)

Gene set: BRD-K53423944_6-[4-(3-chlorophenyl)piperazin-1-yl]-3-cyclohexylpyrimidine-2,4(1H,3H)-dione_PC3_24.0_h_10.0_um
